Dicer1 Deficiency mouse GSE11899 sample 545
Mus musculus, Enrichr library Gene Perturbations from GEO

Study: GSE11899
Set type: genes differentially expressed after knockdown, knockout, mutation or overexpression of the named gene
Resource: http://www.ncbi.nlm.nih.gov/geo/

Up-regulated or higher (373):
1110006E14RIK, 1110059G02Rik, 2310022B05Rik, 5530402H23Rik, 6030451C04Rik, 8030497I03Rik, A030007N12Rik, AB124611, Abat, Abhd2, Abtb2, Acot1, Acot2, Acot3, Acot4, Actg1, Adamdec1, Adamts7, Adamtsl2, Adrb2, Afp, Agpat1, AI132709, AI426330, Ajuba,
Akr1b7, Akr1d1, Alas1, Aldh3a2, Alox5ap, Alpl, Amy2a4, Anxa2, Apol7a, Apol9b, Arhgap30, Arhgap44, Arhgef19, Arhgef7, Atf3, Atp2b2, Atp4a, Atp6v1b2, Atp7a, Atpaf1, AU040320, B230114P17Rik, B4galt1, B830012L14Rik, Bach2,
Bak1, BC023105, Bckdk, Bcl2a1d, Bcl3, Bex1, Bicc1, Blnk, Bmf, Brwd3, C3ar1, Ca7, Ccdc120, Ccl5, Ccn1, Ccnb2, Ccnd1, Ccnyl1, Cd14, Cd274, Cd276, Cd300lb, Cd44, Cd52, Cd74,
Cd83, Cda, Cdhr5, Cdkn1c, Cers6, Cish, Clec2d, Clec7a, Cmpk2, Col15a1, Col5a3, Coq3, Corin, Coro1a, Csf1, Csf2rb, Csnk1g1, Csprs, Cux2, Cxcl10, Cybb, Cyp17a1, Cyp2a5, Cyp2b13, Cyp2b9,
Cyp2c55, Cyp2g1, Cyp3a16, Cyp3a41b, Cyp3a44, Cyp4f16, Cyp7a1, D17H6S56E-5, D18ERTD232E, D9Wsu90e, Ddah1, Ddc, Ddx60, Dennd2b, Depp1, Desi2, Dnmt3b, Dph6, Dqx1, Dusp1, Dusp6, E030016H06Rik, E2f8, Efhd2, Enc1,
Enpp5, Eppk1, Erbb3, Ethe1, Fam169b, Fam47e, Fcgr1, Fcgr4, Fhip2b, Fmo2, Fmo4, Fos, Fundc1, Fzd6, G3bp2, Gadd45b, Gbp10, Gbp2, Gbp3, Gbp6, Gbp7, Gbp8, Gdf15, Gdpd3, Gem,
Gipc2, Gm8615, Gnpda1, Gpat3, Gpc3, Gpx7, Grb10, Greb1l, Gsn, Gsta1, Gstm3, Gstt3, Gvin1, Gzma, H19, H1f2, H2-Aa, H2-Ab1, H2-DMa, H2-Eb1, H2-Q6, H2-Q7, H2-Q8, H3c14, H3c15,
H3c2, Hamp, Hamp2, Helz2, Hic2, Hjv, Hmox1, Hps4, Hsp90aa1, Htra4, Icam1, Idh3a, Idh3g, Ifi27l2b, Ifi44, Ifi47, Ifit1, Ifit2, Igf2, Igf2r, Igtp, Il15, Impact, Irak2, Irf6,
Irs2, Isg15, Islr, Itgal, Jade2, Jun, Jup, Khnyn, Klf6, Krt18, Krt7, Lacc1, Lad1, Lcn2, Lcor, Lgals3, Lgals3bp, Lhpp, Lifr, Lilrb4a, Lipe, Lipg, Lipt2, LOC100505027, Loxl4,
Lum, Ly6c1, Ly6d, Lypd8l, Mal2, Map3k1, Marveld2, Mctp2, Meg3, Mgp, Mindy2, Mirg, Mmd2, Mmp2, Ms4a4b, Mxd1, Myadm, Neat1, Necap1, Nek3, Nid1, Myc, Nol4l, Npnt, Nr0b2,
Nr6a1, Nrep, Ntrk2, Oasl1, Oasl2, Oat, Onecut2, Osgin1, Otud1, P2ry14, Pag1, Paqr9, Parp12, Parp4, Pctp, Pde6c, Pdk4, Pdp2, Peg3, Pitpnm2, Pla2g6, Plek, Plet1, Plk3, Plpp5,
Pls1, Pmaip1, Polr3gl, Ppl, Ppp1r3g, Prlr, Prom1, Psmb8, Psmb9, Ptgds, Ptger3, Ptger4, Rab30, Rassf5, Rdh9, Reck, Rell1, Ren1, Rfx5, Rfx7, Rian, Rnf186, Rragd, Rsad2, Rsph4a,
S100a11, Saa1, Saa2, Samtor, Sbsn, Scn4b, Sel1l3, Sp5, Sh3pxd2a, Slc13a3, Slc15a3, Slc16a5, Slc16a6, Slc18b1, Slc22a15, Slc22a23, Slc22a27, Slc22a29, Slc22a3, Slc23a1, Slc25a30, Slc2a1, Slc34a2, Slc35a4, Slc36a1,
Slc39a5, Slc51b, Slc5a1, Slfn5, Smoc2, Sned1, Socs3, Sorl1, Sos2, Sox6, Spats2l, Sptlc2, Src, Stra6l, Sult2a2, Sult3a1, Sybu, Synpo, Taf7, Tap1, Tbx3, Tcea3, Tert, Tgm2, Tgtp1,
Themis2, Tm6sf2, Tmed3, Tmem140, Tmem18, Tnrc6a, Tnrc6c, Tor1b, Tpcn1, Treml4, Trim12c, Trim25, Trim30a, Triobp, Ucp2, Usp18, Vamp3, Zbp1, Zbtb39, Zc2hc1a, Zc3hav1, Zfyve26, Zyx

Down-regulated or lower (227):
Gm15417, Nrbp2, Susd1, Me1, B930054O08, Ccdc162, Snhg4, Cd59a, Gm5617, Atg5, Zdhhc14, Chpt1, Cyp2c39, 1700012D01Rik, Rad51b, Scara5, Fam107a, Rrp12, Serpina7, Chac1, Gtf3a, Ntaq1, Aqp4, Ugt2b38, Cadm4,
Leap2, Atp23, Tent5c, Hectd2os, Npm3-ps1, Ctf1, Lpin1, Enho, Glt28d2, Gm14399, Tars1, Celsr1, Lppos, Ggh, 9230108I15Rik, Grem2, Tsacc, Pycr2, Ak4, Trmt61a, Guk1, Slc10a2, Ciart, Pklr, Grk3,
Susd4, Ctnnbip1, Aacs, Ccdc124, 1700008J07Rik, Tff3, 9530034D02Rik, AW050198, Gm3579, Gfra1, Cnmd, Nab2, Sdr9c7, Tmem218, Gm10409, Rcc1, 1110065P20Rik, Pglyrp1, Paox, Nmnat3, Pyurf, Aqp8, Nat8f1, Zglp1, Cfhr3,
2810001G20Rik, Nenf, Uqcc5, Igsf8, Shfl, Impa2, Srp54b, Rab4a, 1700128F08Rik, LOC100505208, Dancr, Nudt6, Aen, Igfbp2, Mrpl34, Shld2, 2010320M18Rik, Nlrp12, Cabyr, Maoa, Hsd3b5, Rgs16, Ahsp, Xlr3b, Fmc1,
Ppm1m, Dclk3, Ociad2, Map2k6, Rusc2, Etfbkmt, Slco1a1, Nudt1, Tomm5, Pigl, Plekhb1, Raet1a, Defb1, Snhg3, Adora1, Dct, S100a1, Ank, Plekhf1, Gemin4, Prox1os, Eif4ebp1, Cfhr2, Cyb561, Ndufaf5,
1600020E01Rik, Ccl27b, Cyp2c38, Cisd3, Ccdc30, Rnf225, Zswim7, Uqcr10, Extl1, Dhx33, 1700023H06Rik, Rps6, Tmem134, Mcm10, Ggnbp1, Tzmp1, Zc3h8, Cars1, Abca8b, Hras, Ogfod2, Fam174b, Cox19, Carmil1, Prxl2b,
Abcc3, 2900064B18Rik, Hsd3b1, Tmem14c, Nudt8, Gck, Tex12, Rec114, Nox4, Retsat, Gm16740, Acacb, Keg1, Serpina4-ps1, Fgf21, Pex39, Aifm3, Atp1a1, Ptgr1, Dicer1, Pmvk, Ugt3a1, Fmn1, Smyd2, Gmds,
A930036K24Rik, Hspa1b, Timmdc1, Bdh2, LOC100047957, 1810044D09Rik, Mn1, LOC102635020, Nop10, Glo1, Gfer, Comtd1, Nhp2, Gm17753, Bcl6, Sntg2, Elovl3, C9, Aph1c, Tspan33, Sdr39u1, Tmie, Pfkm, Asic5, Morn2,
Bri3bp, Lama3, Dusp14, Ttc39c, C730036E19Rik, Ces4a, Cyp4a12a, Lrit1, Acsm2, 2300009A05Rik, Serpina12, Dnai1, Slc43a1, Clmb, Lyve1, Scd1, BC048546, Atf5, Gm2788, Tmem107, 1810019D21Rik, Gas1, Cyp39a1, 1810059H22Rik, D630033O11Rik,
Fam25a, Mapda
